Organism: Homo sapiens
Source: Enrichr library LINCS L1000 Chem Pert
Set type: genes differentially expressed after treatment with a drug or compound
Resource: https://clue.io/

Up-regulated or higher (133):
- CACNA1S (calcium voltage-gated channel subunit alpha1 S)
- LDLRAP1 (low density lipoprotein receptor adaptor protein 1)
- KATNA1 (katanin catalytic subunit A1)
- ADAM17 (ADAM metallopeptidase domain 17)
- MIR9-1HG (MIR9-1 host gene)
- ACSL5 (acyl-CoA synthetase long chain family member 5)
- CASP10 (caspase 10)
- HLA-B (major histocompatibility complex, class I, B)
- NR3C2 (nuclear receptor subfamily 3 group C member 2)
- ZZEF1 (zinc finger ZZ-type and EF-hand domain containing 1)
- KRT4 (keratin 4)
- DRAM1 (DNA damage regulated autophagy modulator 1)
- GNL3LP1 (G protein nucleolar 3 like pseudogene 1)
- ADRB3 (adrenoceptor beta 3)
- ATG4A (autophagy related 4A cysteine peptidase)
- COL10A1 (collagen type X alpha 1 chain)
- NR3C1 (nuclear receptor subfamily 3 group C member 1)
- ATP2A3 (ATPase sarcoplasmic/endoplasmic reticulum Ca2+ transporting 3)
- ZRSR2 (zinc finger CCCH-type, RNA binding motif and serine/arginine rich 2)
- CTDSPL (CTD small phosphatase like)
- PPP1R14B (protein phosphatase 1 regulatory inhibitor subunit 14B)
- HEXA (hexosaminidase subunit alpha)
- ULK2 (unc-51 like autophagy activating kinase 2)
- CEP104 (centrosomal protein 104)
- RREB1 (ras responsive element binding protein 1)
- POLR1HASP (POLR1H antisense, pseudogene)
- DKFZP434C153
- ARF6 (ARF GTPase 6)
- SGF29 (SAGA complex associated factor 29)
- BAHCC1 (BAH domain and coiled-coil containing 1)
- AAGAB (alpha and gamma adaptin binding protein)
- INPP5D (inositol polyphosphate-5-phosphatase D)
- KAZALD1 (Kazal type serine peptidase inhibitor domain 1)
- LAMB4 (laminin subunit beta 4)
- ZNRF4 (zinc and ring finger 4)
- MAP2K2 (mitogen-activated protein kinase kinase 2)
- HADHA (hydroxyacyl-CoA dehydrogenase trifunctional multienzyme complex subunit alpha)
- CASP1 (caspase 1)
- LINC01587 (long independently transcribed non-coding RNA 1587)
- ADAM12 (ADAM metallopeptidase domain 12)
- ACSBG1 (acyl-CoA synthetase bubblegum family member 1)
- APOA1 (apolipoprotein A1)
- CDC42 (cell division cycle 42)
- UBOX5 (U-box domain containing 5)
- TAFAZZIN (tafazzin, phospholipid-lysophospholipid transacylase)
- HSF4 (heat shock transcription factor 4)
- GUCY1A1 (guanylate cyclase 1 soluble subunit alpha 1)
- GALK2 (galactokinase 2)
- RBM42 (RNA binding motif protein 42)
- SH3BP5 (SH3 domain binding protein 5)
- SNTB2 (syntrophin beta 2)
- PDK3 (pyruvate dehydrogenase kinase 3)
- SLC26A1 (solute carrier family 26 member 1)
- TFDP1 (transcription factor Dp-1)
- ZNF512B (zinc finger protein 512B)
- NBR1 (NBR1 autophagy cargo receptor)
- NRG1 (neuregulin 1)
- MTMR7 (myotubularin related protein 7)
- RPN1 (ribophorin I)
- ZP2 (zona pellucida glycoprotein 2)
- KLRC3 (killer cell lectin like receptor C3)
- SPATA6 (spermatogenesis associated 6)
- AGPAT1 (1-acylglycerol-3-phosphate O-acyltransferase 1)
- HECA (HECA ribonucleoprotein granule regulator)
- ANKRA2 (ankyrin repeat family A member 2)
- ZYX (zyxin)
- PCM1 (pericentriolar material 1)
- PNOC (prepronociceptin)
- NR2E3 (nuclear receptor subfamily 2 group E member 3)
- KCNF1 (potassium voltage-gated channel modifier subfamily F member 1)
- ARG2 (arginase 2)
- CREB1 (cAMP responsive element binding protein 1)
- TGFB2 (transforming growth factor beta 2)
- LPAL2 (lipoprotein(a) like 2 (pseudogene))
- CCDC170 (coiled-coil domain containing 170)
- PGRMC1 (progesterone receptor membrane component 1)
- NTRK2 (neurotrophic receptor tyrosine kinase 2)
- PSG3 (pregnancy specific beta-1-glycoprotein 3)
- IMPG1 (interphotoreceptor matrix proteoglycan 1)
- ZNF84 (zinc finger protein 84)
- ZSCAN12 (zinc finger and SCAN domain containing 12)
- ARHGEF6 (Rac/Cdc42 guanine nucleotide exchange factor 6)
- COPZ1 (coat protein complex I subunit zeta 1)
- TMT1A (thiol methyltransferase 1A)
- SMYD3 (SET and MYND domain containing 3)
- FBN1 (fibrillin 1)
- ANXA11 (annexin A11)
- PRPF18 (pre-mRNA processing factor 18)
- IFNW1 (interferon omega 1)
- NUP210 (nucleoporin 210)
- TCERG1 (transcription elongation regulator 1)
- MEIS3P1 (Meis homeobox 3 pseudogene 1)
- OXCT1 (3-oxoacid CoA-transferase 1)
- ZNF93 (zinc finger protein 93)
- ZNF839 (zinc finger protein 839)
- ZNHIT1 (zinc finger HIT-type containing 1)
- GMDS (GDP-mannose 4,6-dehydratase)
- HLA-DRB6 (major histocompatibility complex, class II, DR beta 6 (pseudogene))
- CARS2 (cysteinyl-tRNA synthetase 2, mitochondrial)
- ERG (ETS transcription factor ERG)
- SEC61A2 (SEC61 translocon subunit alpha 2)
- CDC14B (cell division cycle 14B)
- ABCF2 (ATP binding cassette subfamily F member 2)
- TNFRSF9 (TNF receptor superfamily member 9)
- ACOT7 (acyl-CoA thioesterase 7)
- ATP4A (ATPase H+/K+ transporting subunit alpha)
- FPR2 (formyl peptide receptor 2)
- ZSCAN16 (zinc finger and SCAN domain containing 16)
- ZPBP (zona pellucida binding protein)
- GJB3 (gap junction protein beta 3)
- PDHX (pyruvate dehydrogenase complex component X)
- PVR (PVR cell adhesion molecule)
- PPARD (peroxisome proliferator activated receptor delta)
- CAPN9 (calpain 9)
- THRA (thyroid hormone receptor alpha)
- SNHG32 (small nucleolar RNA host gene 32)
- FBXO11 (F-box protein 11)
- LINC00574 (long independently transcribed non-coding RNA 574)
- ZNF287 (zinc finger protein 287)
- CENPS (centromere protein S)
- PVALB (parvalbumin)
- AKAP13 (A-kinase anchoring protein 13)
- CYP51A1 (cytochrome P450 family 51 subfamily A member 1)
- GDI2 (GDP dissociation inhibitor 2)
- PMM2 (phosphomannomutase 2)
- MTMR8 (myotubularin related protein 8)
- PLGRKT (plasminogen receptor with a C-terminal lysine)
- ASMTL-AS1 (ASMTL antisense RNA 1)
- ITGB2 (integrin subunit beta 2)
- BCLAF1 (BCL2 associated transcription factor 1)
- MAP4K5 (mitogen-activated protein kinase kinase kinase kinase 5)
- ACAA2 (acetyl-CoA acyltransferase 2)
- GPRASP3 (G protein-coupled receptor associated sorting protein family member 3)

Down-regulated or lower (167):
ACO2, ACOX1, ACOX3, ACTB, ACTG1, AGK, ALX1, AMD1, AMPD3, ANKRD12, ANKRD46, ANO10, ANPEP, AP3B1, APBB2, APIP, APMAP, APPBP2, ARID5B, ARIH2, ARRB2, ASPH, ASS1, ATF4, ATP5MJ,
AURKA, BBLN, BCAR3, BCL6, BECN1, BLK, BPHL, BSPRY, BZW1, CA4, CACNA1D, CALCRL, CALR, CASKIN2, CASP10, CCDC15, CCL5, CCPG1, CD58, CDC14B, CDC16, CDC42EP1, CDK4, CDT1, CEP97,
CES3, CHEK1, CHRNA5, CLDN11, CLEC4A, CLPP, CLTC, CMKLR1, CNKSR1, CNOT4, COA1, COLGALT2, COPS8, CPS1, CSGALNACT2, CSNK1D, CTRL, DDX3X, DDX4, DHX9, DICER1, DOP1A, DPM3, DUSP3, DUT,
EGFR, EHBP1, EHD2, EHMT1, ELAC1, ENPP1, EPCAM, EPHA3, EPS8, FAM114A2, FAM149A, FBXO24, FLAD1, FLJ42627, FMO2, FN1, FOLH1, FXYD3, GHITM, GLP2R, GM2A, GNAS, GPLD1, GTF2F1, GTF2IRD1,
GTF3A, H1-10, HDAC6, HLA-DMB, HLA-DRA, HNRNPH2, HSP90B1, HSPB1, HSPH1, IDH3G, IGFBP1, INF2, ING1, IQGAP1, ITCH, ITGB3, KAT6A, KCND3, KHDRBS1, KIF14, KLHL35, LAGE3, LDAH, LOC100506162, LSR,
MELK, MLF1, MTCL1, MYDGF, MYL9, NALF2, NNT, NPEPL1, NPHP4, NPR2, NR2F6, NREP, NSUN6, ODAD2, PMP22, PNLIPRP2, PPFIA1, PRAF2, PTK2B, RAI14, RBM15B, RBM6, RECK, REEP5, RHOV,
RLBP1, SPAG7, STK17A, SYPL1, TM9SF1, TM9SF3, TMEM230, TNIP1, TOPBP1, TP53BP1, TSPAN3, WASF3, WNT6, ZNF10, ZNF451, ZNF586, ZNF813

Gene list: CPC006 HT29 24H-ncgc00165289-01-0.35
